# Genes Down-Regulated In Migrating Neuroblasts Of zQ175DN Vs WT PMID32681824

Organism: Mus musculus
Source: Enrichr library HDSigDB Mouse 2021
Set type: gene signatures collected for Huntington's disease research
Resource: https://www.hdinhd.org/

Genes (30):
Baz2b, Bcl11a, Chd8, Ckb, Cst3, Egfr, Fmnl2, Gpm6b, Igf1r, Map2, Map4k4, Nedd4, Nedd4l, Nfia, Nol4, Nrxn1, Pbx3, Penk, Phf21a, Plp1, Pnisr, Ptprs, Ptprz1, Slc1a2, Slc8a1,
Slit2, Sox6, Tox3, Ttr, Zbtb20

Study: PMID:32681824
